procyclidine-4817
Homo sapiens, Harmonizome dataset CMAP Signatures of Differentially Expressed Genes for Small Molecules

Set type: small molecule perturbation
Association: gene-small molecule associations by differential expression of gene following small molecule perturbation
Measurement: gene expression by microarray

Increased expression (98):
- NFKB2 (nuclear factor kappa B subunit 2)
- IRF9 (interferon regulatory factor 9)
- MFSD11 (major facilitator superfamily domain containing 11)
- CDKAL1 (CDKAL1 threonylcarbamoyladenosine tRNA methylthiotransferase)
- MYL4 (myosin light chain 4)
- SPEG (striated muscle enriched protein kinase)
- KRT8P12 (keratin 8 pseudogene 12)
- LAMP3 (lysosome associated membrane protein 3)
- NLE1 (notchless homolog 1)
- PLK3 (polo like kinase 3)
- OSBPL10 (oxysterol binding protein like 10)
- RHOBTB2 (Rho related BTB domain containing 2)
- BUB1 (BUB1 mitotic checkpoint serine/threonine kinase)
- RHBDD3 (rhomboid domain containing 3)
- TNFRSF10B (TNF receptor superfamily member 10b)
- GREB1 (growth regulating estrogen receptor binding 1)
- LAMB2 (laminin subunit beta 2)
- MAST3 (microtubule associated serine/threonine kinase 3)
- MECR (mitochondrial trans-2-enoyl-CoA reductase)
- ZFP64 (ZFP64 zinc finger protein)
- ADAM11 (ADAM metallopeptidase domain 11)
- IFIT1 (interferon induced protein with tetratricopeptide repeats 1)
- CFAP410 (cilia and flagella associated protein 410)
- MTCL2 (microtubule crosslinking factor 2)
- NOS1AP (nitric oxide synthase 1 adaptor protein)
- MED18 (mediator complex subunit 18)
- GOSR2 (golgi SNAP receptor complex member 2)
- CLDN11 (claudin 11)
- ZNF609 (zinc finger protein 609)
- ICMT (isoprenylcysteine carboxyl methyltransferase)
- POLR2J4 (RNA polymerase II subunit J4 (pseudogene))
- EFNA3 (ephrin A3)
- CLTC (clathrin heavy chain)
- PLLP (plasmolipin)
- SOCS7 (suppressor of cytokine signaling 7)
- PLCB1 (phospholipase C beta 1)
- PDE3B (phosphodiesterase 3B)
- ANKZF1 (ankyrin repeat and zinc finger peptidyl tRNA hydrolase 1)
- XRCC2 (X-ray repair cross complementing 2)
- RNF31 (ring finger protein 31)
- KRIT1 (KRIT1 ankyrin repeat containing)
- RABGAP1 (RAB GTPase activating protein 1)
- TAF1 (TATA-box binding protein associated factor 1)
- LZTS3 (leucine zipper tumor suppressor family member 3)
- ABCB9 (ATP binding cassette subfamily B member 9)
- NAA80 (N-alpha-acetyltransferase 80, NatH catalytic subunit)
- ABCD1 (ATP binding cassette subfamily D member 1)
- BCAM (basal cell adhesion molecule (Lutheran blood group))
- QKI (QKI, KH domain containing RNA binding)
- IFI6 (interferon alpha inducible protein 6)
- MMP17 (matrix metallopeptidase 17)
- TM2D1 (TM2 domain containing 1)
- GRM1 (glutamate metabotropic receptor 1)
- LRRFIP1 (LRR binding FLII interacting protein 1)
- CCNO (cyclin O)
- ZMIZ2 (zinc finger MIZ-type containing 2)
- RECQL5 (RecQ like helicase 5)
- ORAI2 (ORAI calcium release-activated calcium modulator 2)
- STIM1 (stromal interaction molecule 1)
- UBOX5 (U-box domain containing 5)
- GYPB (glycophorin B (MNS blood group))
- CALML5 (calmodulin like 5)
- ZFTRAF1 (zinc finger TRAF-type and ring finger containing 1)
- SUGP1 (SURP and G-patch domain containing 1)
- ASPSCR1 (ASPSCR1 tether for SLC2A4, UBX domain containing)
- GDPD5 (glycerophosphodiester phosphodiesterase domain containing 5)
- ARID4B (AT-rich interaction domain 4B)
- MR1 (major histocompatibility complex, class I-related)
- BAP1 (BRCA1 associated deubiquitinase 1)
- GJA4 (gap junction protein alpha 4)
- MAP4K2 (mitogen-activated protein kinase kinase kinase kinase 2)
- MUC5B (mucin 5B, oligomeric mucus/gel-forming)
- TP53I11 (tumor protein p53 inducible protein 11)
- OAS1 (2'-5'-oligoadenylate synthetase 1)
- PRDX2 (peroxiredoxin 2)
- PHC3 (polyhomeotic homolog 3)
- EVPL (envoplakin)
- PMS2P2 (PMS1 homolog 2, mismatch repair system component pseudogene 2)
- COMMD4 (COMM domain containing 4)
- CNTNAP1 (contactin associated protein 1)
- GPATCH2L (G-patch domain containing 2 like)
- TM4SF5 (transmembrane 4 L six family member 5)
- MICALL1 (MICAL like 1)
- ACADS (acyl-CoA dehydrogenase short chain)
- IL17RA (interleukin 17 receptor A)
- CDK18 (cyclin dependent kinase 18)
- DNAL4 (dynein axonemal light chain 4)
- CRY2 (cryptochrome circadian regulator 2)
- RARA (retinoic acid receptor alpha)
- TRIM29 (tripartite motif containing 29)
- FCMR (Fc mu receptor)
- MUC1 (mucin 1, cell surface associated)
- DCAF4 (DDB1 and CUL4 associated factor 4)
- MYB (MYB proto-oncogene, transcription factor)
- SMAD3 (SMAD family member 3)
- ERN1 (endoplasmic reticulum to nucleus signaling 1)
- CLSTN2 (calsyntenin 2)
- QTGAL (queuosine-tRNA galactosyltransferase)

Decreased expression (100):
- ANKEF1 (ankyrin repeat and EF-hand domain containing 1)
- ANXA2P3 (annexin A2 pseudogene 3)
- ATAT1 (alpha tubulin acetyltransferase 1)
- BNIP2 (BCL2 interacting protein 2)
- BRINP3 (BMP/retinoic acid inducible neural specific 3)
- BRIP1 (BRCA1 interacting DNA helicase 1)
- C1orf159 (chromosome 1 open reading frame 159)
- C21orf91 (chromosome 21 open reading frame 91)
- CAPN5 (calpain 5)
- CARD8 (caspase recruitment domain family member 8)
- CASP8AP2 (caspase 8 associated protein 2)
- CD82 (CD82 molecule)
- CDKN2AIP (CDKN2A interacting protein)
- CILK1 (ciliogenesis associated kinase 1)
- CLDND1 (claudin domain containing 1)
- CRYZ (crystallin zeta)
- CTSV (cathepsin V)
- CYP26A1 (cytochrome P450 family 26 subfamily A member 1)
- DHX35 (DEAH-box helicase 35)
- DNAJB14 (DnaJ heat shock protein family (Hsp40) member B14)
- DSG2 (desmoglein 2)
- EML4 (EMAP like 4)
- ETS2 (ETS proto-oncogene 2, transcription factor)
- FAM131A (family with sequence similarity 131 member A)
- FANCE (FA complementation group E)
- FBXL2 (F-box and leucine rich repeat protein 2)
- FKBP1B (FKBP prolyl isomerase 1B)
- FLJ21369
- FRK (fyn related Src family tyrosine kinase)
- GABPA (GA binding protein transcription factor subunit alpha)
- GCA (grancalcin)
- GJA1 (gap junction protein alpha 1)
- GMCL1 (germ cell-less 1, spermatogenesis associated)
- GTF2F2 (general transcription factor IIF subunit 2)
- GTF2I (general transcription factor IIi)
- GTF3C5 (general transcription factor IIIC subunit 5)
- H2BC10 (H2B clustered histone 10)
- HIRA (histone cell cycle regulator)
- HSPA2 (heat shock protein family A (Hsp70) member 2)
- INSIG2 (insulin induced gene 2)
- KDM5C (lysine demethylase 5C)
- LTBP2 (latent transforming growth factor beta binding protein 2)
- MEFV (MEFV innate immunity regulator, pyrin)
- METTL16 (methyltransferase 16, RNA N6-adenosine)
- MEX3C (mex-3 RNA binding family member C)
- MINDY3 (MINDY lysine 48 deubiquitinase 3)
- MIR22HG (MIR22 host gene)
- MMD (monocyte to macrophage differentiation associated)
- MOCS3 (molybdenum cofactor synthesis 3)
- MPI (mannose phosphate isomerase)
- MRPL41 (mitochondrial ribosomal protein L41)
- NACA2 (nascent polypeptide associated complex subunit alpha 2)
- NDUFAF7 (NADH:ubiquinone oxidoreductase complex assembly factor 7)
- NEIL3 (nei like DNA glycosylase 3)
- NIPAL2 (NIPA like domain containing 2)
- NIPSNAP2 (nipsnap homolog 2)
- NPL (N-acetylneuraminate pyruvate lyase)
- OR7E156P (olfactory receptor family 7 subfamily E member 156 pseudogene)
- PALS2 (protein associated with LIN7 2, MAGUK p55 family member)
- PARPBP (PARP1 binding protein)
- PIM2 (Pim-2 proto-oncogene, serine/threonine kinase)
- POLH (DNA polymerase eta)
- PRRG1 (proline rich and Gla domain 1)
- PUS7L (pseudouridine synthase 7 like)
- RAB27B (RAB27B, member RAS oncogene family)
- RGS17 (regulator of G protein signaling 17)
- RHBG (Rh family B glycoprotein)
- RNF126P1 (ring finger protein 126 pseudogene 1)
- RNF170 (ring finger protein 170)
- RNF2 (ring finger protein 2)
- RNPEPL1 (arginyl aminopeptidase like 1)
- ROM1 (retinal outer segment membrane protein 1)
- RP2 (RP2 activator of ARL3 GTPase)
- RUNDC3B (RUN domain containing 3B)
- SACS (sacsin molecular chaperone)
- SEC24B (SEC24 homolog B, COPII component)
- SGPP1 (sphingosine-1-phosphate phosphatase 1)
- SH3BGR (SH3 domain binding glutamate rich protein)
- SLC20A2 (solute carrier family 20 member 2)
- SLC35F5 (solute carrier family 35 member F5)
- SLC44A1 (solute carrier family 44 member 1)
- TBC1D19 (TBC1 domain family member 19)
- TFF2 (trefoil factor 2)
- TICAM1 (TIR domain containing adaptor molecule 1)
- TMEM183A (transmembrane protein 183A)
- TMEM230 (transmembrane protein 230)
- TRAPPC11 (trafficking protein particle complex subunit 11)
- TTLL1 (TTL family tubulin polyglutamylase complex subunit L1)
- UEVLD (UEV and lactate/malate dehyrogenase domains)
- UPK2 (uroplakin 2)
- VASH2 (vasohibin 2)
- WRN (WRN RecQ like helicase)
- ZNF107 (zinc finger protein 107)
- ZNF180 (zinc finger protein 180)
- ZNF254 (zinc finger protein 254)
- ZNF280D (zinc finger protein 280D)
- ZNF43 (zinc finger protein 43)
- ZNF652 (zinc finger protein 652)
- ZNF669 (zinc finger protein 669)
- ZNF770 (zinc finger protein 770)
